Set: CFHR5
Species: Homo sapiens
Database: Harmonizome dataset LINCS L1000 CMAP CRISPR Knockout Consensus Signatures
Description: complement factor H-related 5. This gene is a member of a small complement factor H (CFH) gene cluster on chromosome 1. Each member of this gene family contains multiple short consensus repeats (SCRs) typical of regulators of complement activation. The protein encoded by this gene has nine SCRs with the first two repeats having heparin binding properties, a region within repeats 5-7 having heparin binding and C reactive protein binding properties, and the C-terminal repeats being similar to a complement component 3 b (C3b) binding domain. This protein co-localizes with C3, binds C3b in a dose-dependent manner, and is recruited to tissues damaged by C-reactive protein. Allelic variations in this gene have been associated, but not causally linked, with two different forms of kidney disease: membranoproliferative glomerulonephritis type II (MPGNII) and hemolytic uraemic syndrome (HUS). [provided by RefSeq, Jan 2010] (NCBI Entrez Gene Database, 81494)
Link: https://ncbi.nlm.nih.gov/gene/81494
Set type: gene perturbation
Association: gene-gene associations by differential expression of gene A following perturbation of gene B
Measurement: gene expression by L1000 assay

Increased expression (249):
HS2ST1, SERPINF1, SORD, CTSH, IFI44, HOPX, LEF1, SRC, ENO2, CD99, MARCKSL1, GJA1, CD93, NID1, S100A2, MX2, LPAR6, GSTA4, NELL2, GPC3, GIMAP5, SELENOF, CARMIL1, IFITM1, CLEC2B,
FGG, SERPINB9, AK4, CFI, STAT3, GLO1, USP7, IFI44L, A2M, SNX10, KRT1, FRZB, NHS, DSP, EIF1AY, CHKB, PSMD10, CARHSP1, MAGEA3, CD69, RHOA, LY6D, COL5A2, PRKCB, ATP6V1D,
ESD, F2R, MMP11, LOXL1, MMD, PRAME, USP18, RPS4Y1, CD2, ARHGEF3, CCL20, PEX2, GSTT1, CD200, MGP, IGFBP2, TAF9B, ASF1A, UQCRC2, OASL, CHPT1, LGALS13, ASH2L, NEDD9, BCHE,
LYZ, MOXD1, FZD6, RAMP1, ARPP19, SPRY1, SCNN1A, GIMAP6, TFPI, TMEM14A, TGFBI, RNASE6, SKIC8, SPINK5, SRD5A1, AFP, SH3GLB1, ACSL5, NCK1, DCK, BPHL, HLA-DPA1, EMP2, RPS5, EDNRB,
MX1, SUB1, SERPINA1, PRF1, SELL, C7, AKR1B10, ACTA2, SFTPC, TCTA, KDM5D, OAS2, CXCR4, RBM3, HP, PSMA6, COLEC12, ID4, CCR7, ADPRM, ITM2A, ITIH2, AGR2, CSRP3, MPP1,
NR2F1, GANAB, RBBP4, TM4SF1, SLC16A1, KYAT3, RRAGA, EMP1, TGFBR3, KIFAP3, MDFIC, IFI27, IFIT3, CD3D, OAS1, KCNN4, COL6A2, COL18A1, DMAC2L, FLOT1, MAGEA12, CCL5, DDHD2, METRN, VSNL1,
ADGRG2, GMDS, PIR, AQP3, PRPS2, HSDL2, HYAL1, IQGAP2, SPP1, GSTO1, ALDH1A3, ARPC5, LCK, CCNA2, TUBB2B, IL10RB, HOMER1, CETN2, TFDP1, SELENOP, NRN1, MEAF6, PGC, REEP5, S100A7,
ATP6V0E2, APOA2, S100B, COPS4, GLTP, GEMIN2, DHRS3, SLCO2A1, KRT2, COL3A1, GIMAP4, ADH5, CD53, TYRP1, SFTPA2, MMP12, ITK, GPR65, PLCB1, MAPK1, ALDH3A2, PDLIM1, SLC47A1, MFAP4, NIPSNAP1,
SELENBP1, APOB, DMXL1, MEN1, HDAC1, INHBB, TSPAN6, SDHD, FASTKD3, SEC23A, CCR5, LSM5, ME2, LCP2, STK17A, APOBEC3G, CHSY1, TSPAN8, RTN1, LCP1, SERPINB5, GBP2, DMD, SMCHD1, ACAA2,
PSMA1, SAR1B, CDC42EP4, APOA1, SSR1, POLE2, TRAT1, CD96, ZNF217, TMEM14B, PAPSS1, PLGRKT, NQO2, SMYD2, TXN, IGFBP1, APOH, RPS6KA3, LSM2, MUC5B, CD320, DPYSL3, YEATS4, MCUB

Decreased expression (250):
MAP7, FIS1, BASP1, SGK1, SLC38A1, KCNJ16, TFPI2, CRISP3, ARMCX1, BMP2, PLK2, RND3, HOMER3, CXCL12, PTHLH, SIRPA, GALNT3, SCGB1D2, SCGB2A1, SCGB2A2, MPO, ANXA3, MMP1, AZGP1, MGLL,
ELANE, HSPA1A, AZU1, MS4A3, TIMM22, ARHGAP29, SPOCK1, GNG11, DAB2, PRG2, FBN2, PEG10, PLAAT3, PROM1, PILRB, CTBP2, GALNT7, NOTCH2NLA, MTCL1, IPO13, KHDRBS3, ZBTB20, SGCE, AKR1B1, GOLGA8A,
XIC, GREM1, IRX5, PAN2, LRIG1, ZNF423, WASL, AKAP8, KCNS3, CRYAB, PABPC4, VTCN1, RTN2, MAMLD1, AMOTL2, CXCL8, RNASE2, MET, TUFT1, CLC, ERBB4, DNAJC2, DEFA4, FNDC3B, SYNE1,
EIF6, PPP2R3A, SEMA6A, IRS2, MBL2, CHAC1, CDV3, CLU, CTSG, VAMP8, ARHGAP22, PTPRK, PTPRD, KAZN, CITED2, LONP1, TRIP6, SLC7A5, BBX, S100A8, MMP3, KRT7, ZBTB38, BHLHE41, CXCL1,
FRY, PBX3, RABGAP1L, PXDN, LYN, RNASE3, SMURF1, SFRP4, HTRA1, PRTN3, LRP2, AREG, NPIPB3, NNMT, CEACAM8, MIR22HG, PFKM, RXYLT1, GAS6, KCNN3, TRRAP, SNCA, SAMD4A, OSBPL1A, FBXO11,
KIAA0930, GPNMB, RRAGD, BLNK, MARCKS, CDK14, PRKRIP1, ENTPD4, ZNHIT1, PXDC1, BAZ2B, TNNT1, DEPTOR, PKD2, CAMP, AUTS2, JMJD6, APOD, NT5E, SMURF2, GALNT14, USP47, OLFM4, RFTN1, ASNS,
LIMCH1, PCLO, TNIK, CA2, LTF, ARMCX2, CTNND1, FAIM, NUDT9, AKAP9, MYB, TARP, PADI2, RAP1GAP2, PELI1, CEACAM6, BPI, TLE4, BICC1, ZNF160, MITF, RIN2, BMP4, HMGCS2, PERP,
WIPI1, GADD45A, AK1, SOX11, ADIRF, LDB3, SPINT1, PYCARD, FAM13A, PDGFRL, LCN2, PDE4DIP, ALDH8A1, ATP8B1, KLF4, CYP27B1, ZNF721, SETD6, WASF1, LARP6, PDZK1, FLRT3, PIP, FXR1, NFASC,
SEMA3C, NCOA3, NBEA, ADGRA3, TSPO, FLII, SRRT, EREG, PLA2G4C, KLHL24, NAV2, TPCN1, TSPAN1, DTX4, S100A11, MYLIP, CUX1, FBXW12, SLC75A1, STXBP2, SUPV3L1, DNAJC6, MMP8, HIP1R, RABAC1,
TSLIG3A, TWNK, NR4A2, HAUS3, YPEL5, EIF4G3, ZDHHC11, STK39, ZMYND8, SLPI, SPINK2, AKAP12, SLC3A1, SLCO4C1, MAP1LC3B, COL4A5, KRAS, SLC39A14, CEBPG, LEFTY1, NBPF10, ACKR3, L1CAM, TCF7L1, KRT19
